Gene set: Nitisinone
Species: Homo sapiens
Database: Harmonizome dataset DeepCoverMOA Drug Mechanisms of Action
Link: https://pubchem.ncbi.nlm.nih.gov/compound/115355
Set type: drug perturbation
Association: gene-small molecule associations by differential expression of gene following small molecule perturbation
Measurement: protein expression by mass spectrometry

High expression (100):
GREB1, NDUFAB1, MINDY4, LRFN4, BSN, TMEM184A, MROH6, TIGD5, NECTIN2, LAMA5, IRX4, ENO1, ISCA2, FAM20C, ARHGAP23, RGS19, MT-ND1, CASZ1, TFAP2A, SRXN1, DENND3, SYNE4, SLC27A3, B2M, FGFR1OP2,
RNF141, HTD2, PHF13, GFOD1, NF1, MOCS1, CAMK1, FAM107B, FBXO44, LRP10, STK36, DNAAF2, RTL6, SLC3A2, NEU1, TMEM38B, ANKRD12, THEMIS2, WSB1, CDK2AP1, ADM, PXDN, ABHD17C, DONSON, PLXND1,
USF1, JAK3, SETD5, FUBP1, CPEB2, ZNF776, TBC1D12, RWDD3, ARHGEF39, REV3L, SNAPC2, TTC39A, GID8, RARA, PYGM, ZBED2, BPTF, ADAM22, CIAO3, CSGALNACT2, RASSF7, CCDC28A, ANKRD54, PXK, B9D1,
PABPC1, CYTH3, CASKIN1, ELK3, GRHL1, ZNF584, CA8, RNF220, RXRG, RAB6B, SRRD, TMC4, RPP14, TUB, PNKD, MT1L, CELSR1, EIF5A2, CFD, AKAP6, CBX6, APBB1, CCDC34, COQ10B, ALMS1

Low expression (100):
ZSCAN32, MED22, HBB, TTLL4, SPR, PIP, HBA1, PDGFC, CDC42EP2, RMI2, PRKCH, NOL3, FANCM, SPIDR, CPN1, USP19, BCL7B, C12orf60, KCTD12, SPSB3, ABCB4, TLL2, LENG9, ABCC9, RNF181,
MXRA7, SYN2, EPB41L4B, ASB7, IFT70A, TUBAL3, ZNF740, B4GALT3, NFKBIE, VWA5A, VSIR, SLC1A1, KMT2B, ZIC2, SNX21, PTK6, EEF1A1, DMTF1, COL6A2, BAG4, AP4M1, SGSM3, PDE9A, CDC42EP3, ZNF264,
DENND4B, SIRT3, FBXL8, FASTK, ZNF175, PPM1L, STARD3, PACSIN1, GK, TAB3, C9orf40, DMWD, TRERF1, NDRG2, ADGRE2, STYX, CEP120, CNTRL, COMMD9, ZBED8, PUM2, BRF2, B4GALNT1, THSD4, IGF1R,
ZBTB20, OSGIN1, DERPC, ZNF22, SENP7, BMPR2, RNF41, RMND5B, SPRED1, PRELID3B, NFYB, SNAP91, HSPBAP1, IL6ST, APOB, ADIRF, ABCF1, TBC1D16, LYSMD3, TSPAN33, LEPROTL1, AMPD1, FBXW8, NAT14, SHFL
